Organism: Homo sapiens
Source: Enrichr library LINCS L1000 Chem Pert
Set type: genes differentially expressed after treatment with a drug or compound
Resource: https://clue.io/

Up-regulated or higher (67):
LMO2, KDM3A, WIPI1, CHAC1, LAT2, CD9, BASP1, DHX40, STC1, RABAC1, NOTCH1, SEL1L3, TNFRSF10B, ME3, MEF2C, WFDC2, FHL1, BHLHE41, CDK5RAP3, KIAA0753, YPEL5, H2BC12, VLDLR, UCHL1, ABAT,
KRT15, SRGN, MTSS1, PAM, AP1S2, CLIP3, KLF4, CCDC92, ZMAT3, CFB, APPBP2, CELF2, MUC1, ARMCX1, CDKN1A, PLD3, ZNHIT1, CYB5R1, KIF2C, HLA-DQA1, FXYD3, MAN2B1, LTBP1, MRPL33, HLA-DQB1,
BCAS3, TRIM22, NT5E, MEIS1, KRT6A, ARMCX2, KRT13, STC2, DDB2, CD44, NRN1, GDF15, EHD3, PTPN6, CSTA, OPTN, IL1B

Down-regulated or lower (103):
MT1H, GPM6B, PLIN2, ANP32E, TF, ANP32B, HMGB1, EIF5, PMP22, ACD, CBFB, CDCA3, GAL, EREG, SATB1, FOXM1, HAT1, SPARCL1, AURKA, ZNF586, ENPP2, UBE2E3, MT1E, MCM4, IMPA2,
DEPDC1, CDK1, SPP1, PTGER2, GTSE1, HMGB3, TPX2, LBR, CDCA8, SPC25, SMCO4, UBE2C, NETO2, TDO2, CD40, UBE2S, HMGB2, MEX3D, CCNA2, H4C3, TMT1A, HSPD1, MALL, TPM4, DLGAP5,
PIMREG, ARL6IP1, LMNB1, AK4, CDC20, NEK2, CDKN3, TOP2A, MYLK, NFIB, CA2, KIF14, ASPM, OIP5, MT1X, PRC1, HMMR, KIF20A, MMP11, BIRC5, C6orf62, SEH1L, EIF5A, CD24, SRSF6,
MT1F, SERPINA1, AKR1B10, EPCAM, MT1HL1, FASN, CCNB2, MGP, AURKB, PBK, TPD52, PLK1, CKS2, NUSAP1, IGFBP5, CENPF, LTF, NDC80, H2AZ2, CDH1, IGKV4-1, ISLR, TACC3, PSRC1, ANPEP,
CENPA, ACSL1, SNRPB

Gene list: LJP006 MCF10A 24H-mitoxantrone-0.12
